Gene list: Cxcr5 Cytotoxic Viral Follicles GSE76279 1
Species: Mus musculus
Database: Enrichr library RNAseq Automatic GEO Signatures Mouse
Study: GSE76279
Set type: genes differentially expressed between conditions of a GEO RNA-seq study

Up-regulated or higher (250):
Slc43a2, Gria3, Znrf3, Nr1d2, Tet1, Rbbp6, Afap1, Map3k14, Fyb1, Rcsd1, Smad7, Anks3, Spata6, Kmt2d, Slc49a4, Pmepa1, Maml3, Sptbn1, Uvssa, Gpr34, Rnf144a, Clcf1, Vps13d, Bltp1, Rere,
Fam78a, Gigyf1, Rapgef4, Phf20l1, Zfp777, Adgrg5, Zfp646, Tasor2, Smarca2, Siah1a, AI606181, Card6, Igfbp4, Trip11, Gvin3, Mrtfa, Zmynd8, Foxp1, Ktn1, Sh3pxd2a, Bod1l, Chd3, 9930111J21Rik2, Sorcs2, Zfp180,
Chd8, Pam, Ccdc102a, St6gal1, Gm17131, Bbc3, Ralgps2, Bdp1, Gvin-ps6, Nedd4l, Ubr4, Phf1, Vamp1, Zfp236, Crim1, Cnst, Rreb1, Idh2, Elovl7, Zfp629, Ppp1r13b, Xkrx, Slc12a7, Kidins220, Kmt2c,
Rlf, Kri1, Plekha6, Pcf11, Clec2d, Mgat4a, Macf1, Qpct, 5830417I10Rik, Arid4a, Kdm6b, Mycbp2, Pde4b, Stx2, She, Ppp1r37, Phf3, Ccdc88c, Prr12, Atp1b1, Sun2, Jmjd1c, Zfp292, Snapc4, Gtf2ird1,
Cep164, Itpr2, Treml2, Ap3m2, Mvb12b, Zrsr2-ps1, Aqp3, Hsdl1, Notch2, Emilin1, Ampd1, Galnt6, Plcxd2, Kcnh3, Mdn1, Akap8, Hectd4, Cacnb1, Golm2, Prdm2, Rapgef6, Trat1, Tbc1d16, Hivep1, Ccnjl,
Tlr12, Syne1, Mapk8ip3, Washc2, Spen, Itk, Gpr146, Chd2, Atp10d, Tnrc6c, Card11, Vipr1, Dntt, Gm11346, Als2cl, Nipbl, Golga4, Iqce, Stk10, Dop1a, St8sia1, Tec, Zcchc7, Rps6ka2, Gm17132,
Axin2, Plcg1, Il6ra, Qser1, Tmem108, Tecpr1, Ttc28, Ahctf1, Fam135b, Eml5, Usp2, Rsf1, Tcf20, Bace1, Ggt5, Adgrl1, Mturn, Kdm3a, Cnga1, Galnt10, Raver2, Slc6a19, Adcy6, Fam193a, Kremen1,
Arid1b, Itgae, Ppp1r15a, Apc, Trim39, Slc16a5, Bcl9l, Ramp1, Fam241a, Ece1, Rffl, Rictor, Zc3h13, Bptf, Ice1, Apol7e, Clip1, Rb1cc1, Adgrb2, BC106179, Jarid2, Phf20, Rapgef2, Ncor2, Kat6b,
Smg9, Kcna2, Arid4b, Enc1, Ptpn14, Cep350, Txnip, Rock1, Usp28, Thra, Rbm25, Tspan9, Ikbkb, Nin, Tanc1, Arhgef11, Plcb2, Numa1, Tcof1, Golgb1, Slc14a1, Acvr1b, Eng, Lhfpl1, Zc3h6,
Rai1, Fkbp15, Tnrc18, Gigyf2, Lypd6b, Cep97, Tnik, Tet2, Nfrkb, Chd6, Acss2, Zfp512b, Cpm, Krabd3, Gpatch1, Fbf1, Specc1l, Baz2b, Pomgnt2, Cd55, Pakap, Pan3, Cyth1, Upf1, Setd2

Down-regulated or lower (250):
Acot7, Adora2a, Ahcy, Aifm2, Akr1b8, Alcam, Anxa2, Ap1s2, Apobec2, Arpc1a, Asns, Atp5if1, B4galt5, Batf, Bcl2a1b, Bcl2a1d, Bhlhe40, Bora, Ca13, Cacna1s, Calcb, Casp1, Casp3, Ccdc50, Ccl1,
Cd109, Cd38, Cd44, Cdca7, Cdcp2, Cdk2ap1, Cemip2, Cenpa, Cenpv, Cetn4, Chst11, Chst2, Ciao2a, Cibar1, Cldnd1, Clgn, Comt, Cox8a, Crem, Cst3, Cst7, Ctla4, Ctsb, Cyfip1, Ddx1,
Dera, Dlg2, Dtl, Dusp14, Dut, Dynll1, E2f2, Echdc2, Ehd4, Endod1, Enpp6, Etfb, Etv4, Ezh2, Fabp5, Farp1, Fbxw8, Fdxr, Flt1, Gapdh, Gas2, Gbp3, Gcnt1, Gde1, Rgs16, Gldc,
Gm13461, Gm16470, Gm7251, Gm7336, Gmds, Gng10, Gng3, Got2, Gpr160, Gsto1, Gusb, Gyg1, H2az1, Hip1, Hmga1, Hopx, Hspa4l, Ifi27l2a, Ifi30, Ifitm2, Ifitm3, Ift52, Ikzf3, Il18rap, Il21,
Inppl1, Irag2, Irf4, Irf8, Itga3, Itgb1, Jdp2, Kif15, Klrc1, Klrk1, Kpna2, Lag3, Lap3, Ldaf1, Lgals1, Lgalsl, Litaf, Lsr, Ltbp3, Lxn, Ly6a, Map6, Mcm6, Mcub, Mdfic,
Memo1, Mlkl, Mmd, Mrpl45, Ms4a4a, Mtch1, Mtch2, Myo1c, Naprt, Napsa, Ndfip1, Nek6, Nfe2, Nfil3, Niban1, Nmral1, Nrp1, Nsd2, Nsmaf, Nsmf, Nt5dc2, Oas1a, Ociad2, P2ry13, Paics,
Pawr, Pcbp4, Pcdhga8, Pclaf, Pdcd1, Pdk3, Pgam1, Pgk1, Pglyrp1, Pkm, Pkn3, Plaat3, Plek, Plekhb2, Plgrkt, Plpp2, Plpp5, Plscr1, Pmm1, Pnp, Poglut3, Pon2, Popdc2, Ppa1, Prr5l,
Psat1, Psma4, Psma5, Psmb9, Psrc1, Ptms, Ptpn13, Ptprj, Pxmp2, Rad51b, Ran, Rcc1, Rilpl2, RP23-220F20.2, Rrm1, Rtca, Ryk, S100a4, S100a6, Sema7a, Serpina3g, Serpinb6b, Sh2d2a, Sh3bgrl, Shmt1,
Slamf7, Slc15a3, Slc16a3, Slc25a24, Slc29a1, Slc35e4, Slc37a2, Slc66a3, Smim3, Sms-ps, Sod1, Xdh, Srsf7, St6galnac6, Stk39, Stx11, Tbc1d7, Tbx21, Tfdp1, Tg, Themis2, Tigit, Tjp2, Tmbim1, Tmem126a,
Tmem237, Tnfrsf1b, Tnfrsf9, Tnfsf9, Top2a, Tpi1, Tra2a, Tspan17, Tspan2, Tstd3, Ttc39b, Tufm, Txn1, Tyms, Uap1l1, Ube2l6, Unc119b, Vamp8, Vcf2, Vmp1, Ybx3, Zbtb32, Zcchc18, Zdhhc2
